# BRD-K08799216_pelitinib_HS578T_24_h_3.33_um

Organism: Homo sapiens
Source: Harmonizome dataset LINCS L1000 CMAP Signatures of Differentially Expressed Genes for Small Molecules
Set type: small molecule perturbation
Association: gene-small molecule associations by differential expression of gene following small molecule perturbation
Measurement: gene expression by L1000 assay

Increased expression (54):
1060P11.3, ALOX5AP, AURKA, BPI, CAMP, CASP10, CCNB2, CDC42, CEACAM8, CEBPA, CHI3L1, CRYAB, CSTA, CTSG, CXCL5, DDIT3, DEFA4, DLGAP5, ELANE, FOLR1, FZD2, GATM, H2BC12, H2BC12L, H2BC5,
HACD3, HMOX1, HOXB7, HOXC10, HOXC6, HSPA2, HTATIP2, IFI6, ITGA6, KDM5A, LCN2, LTF, MACIR, ME1, ME2, MMP8, NHERF1, PAK4, PAN2, PLBD1, PLK1, PSAT1, RHOBTB3, S100A12, SLC1A4,
SRSF6, TCN1, TSC22D3, WNK1

Decreased expression (67):
AHR, AKAP12, AKR1C3, AMIGO2, ARL4C, ASPH, BASP1, BTG1, C3, CLU, DDX21, DDX3Y, DMD, DSP, EIF1AY, EMP1, ETV1, F3, FILIP1L, FRY, GBE1, GBP1, GNG11, HMGCS1, ID1,
IER3, INA, ITGAV, JMJD1C, JUN, KDM5D, KLF4, KRT18, KRT7, LGR5, LIMCH1, LRRC17, LTB, MAFF, MANSC1, MAP7, MET, MPZL2, MTCL1, MTSS1, MYO10, NEBL, NEDD9, PDLIM5, PFKP,
PHLDA1, PLOD2, PPP3CA, RPS4Y1, SCG5, SERPINE1, SGK1, SH3BP4, SPRY1, SPTSSA, STAT3, TACSTD2, TIMP3, TLR4, TM4SF1, WFDC2, ZNF512B
